Gene set: BD-46-RY02_0.01uM
Species: Homo sapiens
Database: Harmonizome dataset NIBR DRUG-seq U2OS MoA Box Gene Expression Profiles
Description: Dose=0.01uM, Indolophenanthridine, Dopamine D1 Agonists targeting DRD1 (Novartis, 58144)
Link: https://pubchem.ncbi.nlm.nih.gov/compound/58144
Set type: drug perturbation
Association: gene-drug perturbation associations by differential expression of gene following drug perturbation
Measurement: gene expression by RNA-seq

Increased expression (49):
- RPL30 (ribosomal protein L30)
- UBC (ubiquitin C)
- RPL5 (ribosomal protein L5)
- RPS16 (ribosomal protein S16)
- FAU (FAU ubiquitin like and ribosomal protein S30 fusion)
- RPS9 (ribosomal protein S9)
- LGALS1 (galectin 1)
- UQCR11 (ubiquinol-cytochrome c reductase, complex III subunit XI)
- DDTL (D-dopachrome tautomerase like)
- NBEAL1 (neurobeachin like 1)
- TMEM258 (transmembrane protein 258)
- UXT (ubiquitously expressed prefoldin like chaperone)
- C12orf57 (chromosome 12 open reading frame 57)
- PGP (phosphoglycolate phosphatase)
- RPS10 (ribosomal protein S10)
- NDUFB7 (NADH:ubiquinone oxidoreductase subunit B7)
- RPL35 (ribosomal protein L35)
- NENF (neudesin neurotrophic factor)
- SNU13 (small nuclear ribonucleoprotein 13)
- NDUFB9 (NADH:ubiquinone oxidoreductase subunit B9)
- NDUFA11 (NADH:ubiquinone oxidoreductase subunit A11)
- ZNF90 (zinc finger protein 90)
- PTRHD1 (peptidyl-tRNA hydrolase domain containing 1)
- FBL (fibrillarin rRNA 2'-O-methyltransferase)
- RPS3 (ribosomal protein S3)
- PFDN5 (prefoldin subunit 5)
- MRPL41 (mitochondrial ribosomal protein L41)
- RPL36 (ribosomal protein L36)
- RPS5 (ribosomal protein S5)
- PSMA7 (proteasome 20S subunit alpha 7)
- S100A6 (S100 calcium binding protein A6)
- RPS19 (ribosomal protein S19)
- SIVA1 (SIVA1 apoptosis inducing factor)
- TSTD1 (thiosulfate sulfurtransferase like domain containing 1)
- TIMM10 (translocase of inner mitochondrial membrane 10)
- NDUFB11 (NADH:ubiquinone oxidoreductase subunit B11)
- S100A11 (S100 calcium binding protein A11)
- CENPX (centromere protein X)
- NDUFS5 (NADH:ubiquinone oxidoreductase subunit S5)
- PFDN2 (prefoldin subunit 2)
- NME1 (NME/NM23 nucleoside diphosphate kinase 1)
- BOLA2B (bolA family member 2B)
- NDUFS6 (NADH:ubiquinone oxidoreductase subunit S6)
- RPS14 (ribosomal protein S14)
- S100A2 (S100 calcium binding protein A2)
- RNF181 (ring finger protein 181)
- LAMTOR4 (late endosomal/lysosomal adaptor, MAPK and MTOR activator 4)
- RPL10A (ribosomal protein L10a)
- CLPB (ClpB family mitochondrial disaggregase)

Decreased expression (5):
- IGSF8 (immunoglobulin superfamily member 8)
- HLA-B (major histocompatibility complex, class I, B)
- CYB561 (cytochrome b561)
- GLI3 (GLI family zinc finger 3)
- MCAM (melanoma cell adhesion molecule)
